Organism: Homo sapiens
Source: Harmonizome dataset DeepCoverMOA Drug Mechanisms of Action
Set type: drug perturbation
Association: gene-small molecule associations by differential expression of gene following small molecule perturbation
Measurement: protein expression by mass spectrometry

High expression (100):
KLHL23 DCDC1 MYT1 STARD3 CCPG1 TRIM62 ALK ZC3HAV1L DIXDC1 ZNF696 MYBL2 MOCS1 OSER1 SETD6 KDM6A SH3PXD2A PARP9 ZBED2 SPRTN SLC9B2 UST GRK6 B4GALT3 SFXN5 CHST12
ARMC5 MYORG SATB1 RDH10 FANCE ZC3H6 MYRF EWSR1 MAP3K1 C5orf34 TLE4 PEX6 IKBKB BRD3 VMA22 MAPKBP1 PSRC1 LYSMD3 CELSR1 ZFP37 PIMREG GIGYF1 ZBTB44 GGCX LENG1
GALNT10 ZNF354A SPICE1 ANKRD26 FBXO44 HNRNPU CDC25B UBE2A NFIL3 ZSCAN21 ARHGAP26 SPHK2 ANAPC16 ADARB1 M1AP OSCP1 POLR3K ARHGAP32 PABPC1 TXNDC11 SPIRE1 CHCHD1 RLIM TPPP C6orf47
LMTK2 TEP1 CNTNAP3 PHYH KLHL25 PARD6G TSPAN6 ATG4A UNC13D NME6 RNF141 CCDC110 SUPT7L TTYH2 TTC3 ETFDH SPRED2 METTL6 PDE4DIP CSNK1G1 ATG4C BSPRY NUS1 HACL1 SASH1

Low expression (100):
DNAH12 PIP AZGP1 KALRN GDE1 GLRX PROSER3 MAN2A2 TPM4 SCRN3 TMOD1 ZNF616 PAQR4 LGMN NPRL3 FAM135B ZFYVE28 SARDH ADIRF WNT10B ZSCAN26 TBC1D12 ZBTB2 CDA MXRA7
ZBTB43 TMOD2 COX16 LGALS3 CROCC2 MED8 PATL1 HIVEP1 LEPROTL1 TIMM9 MARF1 JOSD1 ENTPD4 NR1D2 ATP5PF MIEN1 JPT1 ZNF275 ARSD DENND6A SNX16 CERS4 LGALS1 OPHN1 TPM3
BORCS6 EPHA1 FTL ZNF516 GON7 LZIC SSR3 FUT1 ZNF92 MRPL12 TTC8 CENPE NSUN3 CARD19 DTWD1 BANF1 SYTL1 COMMD3 SRRD BID IGFBP5 ZNF524 ATP2A1 ACTR3B FAM13A
PANK3 ORMDL1 APOE TMEM160 UBL4A TIMM8A GPATCH2 TIMCC TYRO3 TRDMT1 BCL2L12 USP12 ENDOV S100A2 S100A11 IFRD1 CSTF2 TMSB10 ERH DR1 ECM1 NUCB1 HDAC8 MED22 DNAL1

Gene set: Necrostatin 2
Link: https://pubchem.ncbi.nlm.nih.gov/compound/11288934
